# Profiles Id3Lo Id3Hi Regulatory GSE75936 1

Organism: Mus musculus
Source: Enrichr library RNAseq Automatic GEO Signatures Mouse
Set type: genes differentially expressed between conditions of a GEO RNA-seq study

Up-regulated or higher (250):
2610042L04Rik, 5730409E04Rik, Abcb8, Accs, Acot11, Acsbg1, Adam12, Adam9, Afg3l1, Agfg2, Ago4, Ahr, Alcam, Alms1, Alox8, Angptl2, Ankfy1, Ankle1, Ankrd29, Ankrd6, Aplp1, Arl5a, Arpc5l, Atp1a3, Atp2b4,
Axl, B4galt5, Bmpr2, Brca1, Brdt, Btd, C1qtnf6, C2cd2, Ca5b, Cab39, Cacnb4, Carhsp1, Ccn4, Ccnb2, Ccsap, Cdc45, Cdca5, Cdkn2c, Cep170b, Cep76, Chpf, Cldn12, Cltc, Cmip, Coro2b,
Cox8a, Cpm, CR936839.1, Crybg3, Ctcfl, Ctdsp2-ps, Ctnnd1, Ctsh, Cxcl10, Cysltr1, Dab2ip, Dck, Dcun1d3, Ddias, Depdc1a, Dlg2, Dnajb13, Dpysl2, E2f8, Edaradd, Ehbp1l1, Fam219a, Fam234a, Farp1, Fbxo30,
Fhip2b, Fignl1, Gabbr1, Gas2l3, Gata3, Gm10481, Gm13237, Gm15429, GM17305, Gm20768, Gm28438, Gm28661, Gm3411, Gm3468, Gm4767, Gpr171, Gpr68, Gstt3, Gstz1, Gtpbp2, Gzmb, H1f4, H2ac15, H2bc11, H2bc22,
H2bc7, H4c4, Haspin, Hcls1, Hif3a, Hip1r, Cpd, Hspa2, Igkc, Igsf9b, Il10, Il18rap, Il1rl1, Il7r, Inppl1, Ints5, Itgal, Josd2, Jpt2, Kdm4a, Kif14, Kif15, Kif20b, Kif22, Klf6,
Klrb1f, Klrg1, Kmt5c, Lag3, Lclat1, Ldaf1, Lmnb1, Lpgat1, Lrrn3, Maf, Magt1, Map3k20, Map3k5, Mapre2, Marchf5, Matn2, Mif4gd, Minpp1, Mmachc, Msrb3, Muc3a, Mxd4, Myadm, Naip2, Nav2,
Ncaph, Nebl, Nhsl2, Niban2, Nup50, Pacsin2, Parp16, Parpbp, Pbx3, Pcdhga11, Pcyt1b, Pde4a, Pdp2, Per3, Phactr4, Pla2g6, Plcb4, Plpp6, Plxnd1, Poc1a, Podnl1, Poglut2, Pou2af1, Prg4, Prkra,
Prr13, Prune2, Ptger4, Ptk2b, Ptpn11, Ptpn4, Pvrig, R3hdm4, Rab36, Racgap1, Rasgrf1, Rcbtb2, Rhbdf2, Rnase4, Rnf152, Rora, Rrm2, Rtl8b, Rtn3, S100a11, Samd10, Sap30, Scamp2, Sema6d, Serinc3,
Sh3pxd2b, Shtn1, Skic2, Slc35e2, Slc38a10, Slc4a8, Slc52a3, Smco4, Smim15, Snai2, Snrpb2, Snx5, Srgap3, Stk40, Stmn1, Syt11, Sytl3, Tbck, Tchp, Timp2, Tmem154, Tmem164, Tmprss3, Tmtc3, Tnfrsf1b,
Tnfrsf8, Tnfsf4, Tomm6, Tox2, Trib1, Trim2, Ttc21b, Txndc17, Ube4a, Uhrf1, Ulk1, Ung, Vamp8, Vmp1, Vsig10l, Wee1, Xcr1, Xkr6, Xylt1, Ywhae, Zdhhc2, Zeb2, Zfp462, Zfp961, Zmat3

Down-regulated or lower (250):
Nacad, Pcdhgb6, Trim23, Pip5k1b, Snn, Tssk4, Hsf1, Tbc1d15, Acot8, Kcnj15, Slc35g1, Magi3, Dph7, Ydjc, Tgtp1, BC005561, Gm12191, Pwp2, Zfp773, Mrm1, Ice2, Tbc1d8, Gm336, Pus3, Prpf40b,
Gm10778, 9930012K11Rik, Atp1b1, Cfap100, Map3k13, Rps15, Camk1, Or11a3-ps1, Rhob, Trpv6, Sardh, Ifnar1, Usp18, Actn1, Zkscan6, Tfap4, Slc26a10, Rps7, Cul9, Zfp93, Gm7666, Man1c1, Otulinl, Tfpt, Stra6,
Fam50a, Cfb, Itih5, Tle1, Vav3, Ston1, Cyc1, Arap2, Tmem198b, Vipr1, Kifc5b, Patj, Map7, Rpl36a-ps2, Nlgn2, Chlsn, Klc3, Trim12a, Gm16199, Atad3a, Tnfaip8l2, Fubp3, Khdc1a, Gm10136, Akap8,
Rpl28-ps1, Csrnp2, Lrrc45, Rpl17-ps8, Ncbp2, Gm4366, Gm6863, Ddx10, Pdk1, Gm4956, Wnt3, Gm10359, Gm9574, Notch2, Gm5148, Ifit1bl1, Uba52, Zfp771, Ift70a1, Sh3bp5, Kif16b, Gm8741, Ugcg, Ust, Cebpz,
Ifitm3, Wnk3, Smarce1-ps1, Adat2, Cyth3, AC133103.5, Pak1, Rnf130, Rpl10a, Col11a2, Srpk3, Rwdd3, Mrgbp, Pter, Nr4a3, Bckdhb, Hdgfl3, Alkbh6, Gm20775, Lamb3, Trim3, Bcdin3d, 1810062G17Rik, Ap5m1, Maff,
Map3k19, Hscb, Trmt10c, Gm12671, Efcab9, Zfp1009, Akr7a5, Trav10d, Rpl15-ps3, Tinf2, Tspan3, Efnb2, Ptprf, Ctsw, Tmco4, Tmod4, Rbm10, Rps16-ps2, Alkbh7, Trbv26, Trbv13-2, Abhd11, Pih1d1, H3f3c, Amigo2,
Rcn2, Btla, Tle2, Kat2a, Maged2, Sirt4, Faap24, Tspyl2, Plk2, Gsto1, Get3, Slc26a1, Dnhd1, Ldhb, 3300002I08Rik, Gm10163, Rita1, Ptpdc1, Noazfp, Rpl17-ps10, Gm12854, Zcchc24, Clpp, Sned1, Filip1l,
Nod1, Rpl24, 1810055G02Rik, Zfp354c, Slc25a30, Dipk1a, Eml5, Lratd2, Card9, Zfp609, Rftn2, Prkcb, Gm6123, Lipe, Trav14-1, Gbp2, Gm10123, Gm1972, Gm10146, Ndrg2, Bola1, Pdlim1, Gm7162, Camkmt, Gm15500,
Sucla2, Enox2, Klhl8, Gm10175, Zscan22, Lrrc73, Klk8, Gprasp2, Homer3, Slfn1, Fbxo6, Tefm, Itm2a, Acy1, Cyp2t4, Brix1, Gm12543, Cacna2d2, Gm8752, Fth-ps2, Rpl21, Tor1a, Smc4, Dennd2d, Tent4a,
Gm21811, Prkce, Zpbp, Zfp566, B4galnt2, Zfp846, Alg12, Mtss1, Gm8880, Lig4, Vps51, Exoc6, Gm10401, Lrrc32, Trav4-3, Bcas1, Stx7, Rpl10, Ntn4, Osbpl11, Rps10, Cnksr3, Syne4, 2310061I04Rik, Zfp90

Study: GSE75936
